Gene list: AB-02-CF97_0.01uM
Species: Homo sapiens
Database: Harmonizome dataset NIBR DRUG-seq U2OS MoA Box Gene Expression Profiles
Description: Dose=0.01uM, CaCCinh-A01, Calcium activated chloride channel 1 inhibitor targeting ANO1 (Novartis, 2898877)
Link: https://pubchem.ncbi.nlm.nih.gov/compound/2898877
Set type: drug perturbation
Association: gene-drug perturbation associations by differential expression of gene following drug perturbation
Measurement: gene expression by RNA-seq

Increased expression (90):
- TIMM8B (translocase of inner mitochondrial membrane 8 homolog B)
- RPL18A (ribosomal protein L18a)
- RPS18 (ribosomal protein S18)
- LGALS1 (galectin 1)
- LSM7 (LSM7 homolog, U6 small nuclear RNA and mRNA degradation associated)
- KRT17 (keratin 17)
- MYL6 (myosin light chain 6)
- RPS14 (ribosomal protein S14)
- NENF (neudesin neurotrophic factor)
- RPS5 (ribosomal protein S5)
- AP2S1 (adaptor related protein complex 2 subunit sigma 1)
- RPS15 (ribosomal protein S15)
- GUK1 (guanylate kinase 1)
- NDUFB7 (NADH:ubiquinone oxidoreductase subunit B7)
- ATP5F1D (ATP synthase F1 subunit delta)
- WDR46 (WD repeat domain 46)
- MRPL12 (mitochondrial ribosomal protein L12)
- PHPT1 (phosphohistidine phosphatase 1)
- PITX1 (paired like homeodomain 1)
- CALR (calreticulin)
- RPL18 (ribosomal protein L18)
- RPS19 (ribosomal protein S19)
- FES (FES proto-oncogene, tyrosine kinase)
- MYL2 (myosin light chain 2)
- MZT2B (mitotic spindle organizing protein 2B)
- MRPL41 (mitochondrial ribosomal protein L41)
- PPIE (peptidylprolyl isomerase E)
- RPL28 (ribosomal protein L28)
- RPL8 (ribosomal protein L8)
- POLR2E (RNA polymerase II, I and III subunit E)
- MYL9 (myosin light chain 9)
- GAPDH (glyceraldehyde-3-phosphate dehydrogenase)
- NME1-NME2 (NME1-NME2 readthrough)
- S100A9 (S100 calcium binding protein A9)
- COX8A (cytochrome c oxidase subunit 8A)
- C19orf33 (chromosome 19 open reading frame 33)
- TSPAN4 (tetraspanin 4)
- RHOC (ras homolog family member C)
- RPL30 (ribosomal protein L30)
- LY6E (lymphocyte antigen 6 family member E)
- GPX4 (glutathione peroxidase 4)
- TNFRSF12A (TNF receptor superfamily member 12A)
- NME1 (NME/NM23 nucleoside diphosphate kinase 1)
- SDC4 (syndecan 4)
- NDUFA13 (NADH:ubiquinone oxidoreductase subunit A13)
- MRPL30 (mitochondrial ribosomal protein L30)
- SNRPB (small nuclear ribonucleoprotein polypeptides B and B1)
- METTL26 (methyltransferase like 26)
- LMNA (lamin A/C)
- DGCR6L (DiGeorge syndrome critical region gene 6 like)
- PAFAH1B3 (platelet activating factor acetylhydrolase 1b catalytic subunit 3)
- UPP1 (uridine phosphorylase 1)
- FAM174C (family with sequence similarity 174 member C)
- NDUFA11 (NADH:ubiquinone oxidoreductase subunit A11)
- YIF1A (Yip1 interacting factor homolog A, membrane trafficking protein)
- BCL7C (BAF chromatin remodeling complex subunit BCL7C)
- C12orf57 (chromosome 12 open reading frame 57)
- UXT (ubiquitously expressed prefoldin like chaperone)
- CPNE9 (copine family member 9)
- CISD3 (CDGSH iron sulfur domain 3)
- OAZ1 (ornithine decarboxylase antizyme 1)
- SSNA1 (SS nuclear autoantigen 1)
- VEGFB (vascular endothelial growth factor B)
- PAXX (PAXX non-homologous end joining factor)
- SNF8 (SNF8 subunit of ESCRT-II)
- CAPNS1 (calpain small subunit 1)
- EGFL7 (EGF like domain multiple 7)
- RPLP2 (ribosomal protein lateral stalk subunit P2)
- CST3 (cystatin C)
- UBB (ubiquitin B)
- TIMP1 (TIMP metallopeptidase inhibitor 1)
- GADD45GIP1 (GADD45G interacting protein 1)
- LAMTOR4 (late endosomal/lysosomal adaptor, MAPK and MTOR activator 4)
- PTOV1 (PTOV1 extended AT-hook containing adaptor protein)
- TIMM13 (translocase of inner mitochondrial membrane 13)
- UBXN1 (UBX domain protein 1)
- GRINA (glutamate ionotropic receptor NMDA type subunit associated protein 1)
- NUDT8 (nudix hydrolase 8)
- HMGA1 (high mobility group AT-hook 1)
- ASPSCR1 (ASPSCR1 tether for SLC2A4, UBX domain containing)
- MRPL13 (mitochondrial ribosomal protein L13)
- PPM1G (protein phosphatase, Mg2+/Mn2+ dependent 1G)
- MTFP1 (mitochondrial fission process 1)
- RPS9 (ribosomal protein S9)
- CCDC85B (coiled-coil domain containing 85B)
- RALY (RALY heterogeneous nuclear ribonucleoprotein)
- CHCHD5 (coiled-coil-helix-coiled-coil-helix domain containing 5)
- CHMP1A (charged multivesicular body protein 1A)
- NHP2 (NHP2 ribonucleoprotein)
- MRPL34 (mitochondrial ribosomal protein L34)

Decreased expression (58):
BRIX1, SEC23A, RAD17, PPIA, TMEM60, PFKFB2, PGM2, RPL39, PPA1, DDX5, STAM2, SRGAP2, NT5C2, MNAT1, RPS27L, BTBD10, OCIAD1, ENAH, DYNLL1, QSER1, HNRNPK, RAI14, NOL11, RPL9, CGRRF1,
BEX2, ROCK1, VMP1, STAT1, ZWILCH, SPPL2A, CCT4, UQCRFS1, ABCC4, ZBTB20, YPEL5, TXNDC9, RPS13, ZNF697, STAU1, SRSF7, BLVRA, PHLDB2, MXI1, DAAM1, RPS27A, FEM1C, RPS23, AZIN1, PRPS2,
SRSF10, PIGK, B2M, CHORDC1, MAN1A1, SFT2D1, CALM2, FRMD6
